CPC006 HT29 6H-le 135-20.0
Homo sapiens, Enrichr library LINCS L1000 Chem Pert

Set type: genes differentially expressed after treatment with a drug or compound
Resource: https://clue.io/

Up-regulated or higher (15):
WASHC3, ADH5, VAV3, ANXA2P2, KAZALD1, CCL5, PTK2B, CASP6, BCL6, COL4A3, EHMT1, CCHCR1, FOXM1, ARID1A, CAPN9

Down-regulated or lower (3):
AURKA, GOLPH3, RNH1
